BRD-K44139682
Homo sapiens, Harmonizome dataset LINCS L1000 CMAP Chemical Perturbation Consensus Signatures

Set type: small molecule perturbation
Association: gene-small molecule associations by differential expression of gene following small molecule perturbation
Measurement: gene expression by L1000 assay

Increased expression (304):
TPM1 EPRS1 H2BC5 LRPAP1 SPATA6L TMEM109 PYCR1 TMEM97 EHHADH KERA SERPING1 IMPG1 CBX1 LRAT NABP1 ABI3BP ACAN SOX11 AFAP1 PPEF2 ZNF81 POU2F3 ELAC2 KIF26B GNGT1
CYSLTR1 CYP2C8 RPAP3 RPA1 DDX1 PTGFR SIGLEC6 PGRMC1 KNL1 CTSL CCDC144A RAD21L1 KLC1 SLC16A4 KCNS3 RPLP0 RUVBL1 DST ZC3H11A HTR2C RARS2 LINC00588 PDZRN3 USP53 OLAH
CDH11 HERC4 OLFML3 COL6A2 MCF2L2 COL6A1 UNC5C HLX SRPK1 BMI1 CFAP43 SYCE1L TOMM70 GNAT3 SCGB1D1 NSUN7 ZNF157 SORBS2 ZNF780B TBCB CLCA2 ZNF80 ANKRD36BP2 MASP2 HTATSF1
MAGIX ST18 IL2 HMBOX1 MAN2A1 LCOR GRB7 APOOL PIP SIX2 DRD1 HSD17B10 TRO KRTAP4-7 NPR2 USH2A UBR2 COL8A2 EYA1 GADD45A PRMT8 ZNF814 EFS RSAD1 PENK
MTHFD2 PROM1 IFNA1 VENTXP1 ADAM12 MORC1 ERBIN HAS2 TOMM34 SLC35B1 SLC22A1 MS4A2 BTN1A1 RPL37 ADCY7 POU1F1 LARP4 SPO11 RING1 NUP88 TMOD2 LIMA1 SCAMP3 PDE1C RAB6A
ROR1 CHRNB4 LIPC NMBR ZNF492 HOXA1 SAR1A GP6 SERTAD2 ANKS1A SCN11A HNRNPDL NUCB2 RPS6KA2 CD248 GNRHR CLCA3P TRIM58 DCC FAM20B AMPD1 ACOXL BPESC1 OR2B6 LAMP2
PCOLCE SLC4A1AP FDFT1 LPAR2 AGBL3 GCM2 TTC28 GYPE PHOX2A PAM RSF1 ARHGEF26 NKX2-2 DDX5 CHST1 EIF3E MN1 MYEF2 TENM4 KDSR CA5B ANAPC5 KRT12 MSTN MYO6
LRP6 NYNRIN KLF8 MAGEB3 PRSS12 FAM149A DIAPH3 SLC11A2 PPIP5K2 CYP7A1 SMPD1 MYO1D ZNF674 BLTP3B SPTLC3 CFH GTF2E2 SAGE1 TXLNA SCRN3 ADAMTS20 COL21A1 RUNX1T1 ALDH8A1 MSL3
CFAP68 EIF4A2 GCNT1 SYNE1 GREM2 NPVF MTMR8 CUL7 PLA2G12A B4GALT3 PLCD1 PARP1 RAB9BP1 ARCN1 SMIM14 ZNF407 IL17A IFNA5 PSEN2 PLCB4 KRTAP1-1 SPAG6 NMRK1 NCR1 H2BC9
UAP1 SEL1L CYP2B6 NIN ZNF214 HLA-C TMEM131 PAX4 UGT8 PAPPA2 ACSL5 FAM135A TRPC5 RET BTN2A1 EIF4G2 THRA PANX1 NRDE2 JAK1 OPN1SW DUSP5 F13B MIA2 LIMS3
LECT2 ZNF287 HMGN4 MRPS30 STK32B THAP12 CYTL1 SPICE1 MMP27 BTC ARHGEF12 MMP20 AKR1D1 PAPSS1 DMP1 PDS5A GOT2 ELOVL5 ST6GAL1 C11orf24 PPFIA1 ZNF695 SFSWAP COPB1 CLCC1
TAT RPS3A SKAP1 RCAN2 CLEC3B DHFRP3 COBL GLRA3 KRTAP9-9 UBE4A LRP5L IL1RAPL1 DKK2 APOF SH3TC2 EFHD1 RPL6 KIF3B LUC7L3 SERPINH1 EPHA7 RASAL2 MANSC1 BICC1 PMCHL1
KTN1 GYS2 SMARCA2 DPYSL2

Decreased expression (312):
CASP5, ZFYVE9, RNF115, TERT, NEURL1, LIPE, SNN, ZNF134, RAD51B, CSDC2, ITPKA, RNF186, MRPS11, LSM4, ZBTB25, APRT, EMC9, NUP85, INHA, SNCB, SCN2A, SFMBT1, ATOH1, RASL10A, B3GNT4,
GABRA1, SHC3, MRPS7, POLR2J, P2RX2, MUC2, PARD6A, MTF2, PRKAR2A, CSPG5, BEST2, PPP2R2D, CANT1, JPT1, RABL6, ELOVL2, SNRPF, ATP5PD, PIP5K1A, SPINK4, ASIC2, MZT2A, MUC3A, JMJD7, NUTF2,
MISP, TBXAS1, OCA2, PILRA, POLR2J2, TOMM22, PDE8B, ATP2B3, EMC8, PIEZO1, ATP5MF, TESC, NLGN3, CDHR2, SV2A, CIDEC, GPR137, NQO1, TPSG1, EPS8L3, SEMA4G, VEGFB, VTI1B, NPHS1, UAP1L1,
RAB8B, PLD1, GPX4, CHST5, SNHG20, MARCKSL1, RPL36, ABR, EIF5A, BMP8A, ATP6V0D1, CLCA1, NOS1AP, ABHD11, MRPL57, LEPROT, PKIG, MGST2, SULT2B1, VENTX, BIRC5, GPR35, B3GNT3, AKAP3, EIF2S3,
SBF1, PDK4, PGM5, TYROBP, FUT3, SLC38A12, PLEKHM2, WDR73, MRPL23, IZUMO4, EPS15L1, ATP5F1D, GRIN2C, ERI3, RXRA, VAV2, VRK3, CAMK1, DIO2, AQP7, ADPRH, LST1, OSM, SMPD2, RLBP1,
PTCRA, SPACA9, MT1G, AIF1, RPL13, SLC22A14, FDXR, MYH7B, SLC8A2, ELK1, CELSR3, KLF3, PDXK, NCS1, FBXL18, AP3S2, SYK, CCRL2, ARMC9, KCNQ1, ABCA1, COX5A, AGRN, ERF, FNDC4,
MALL, NEUROD6, HRH2, RHOB, VAPB, CDX2, AMD1, CORO1C, RAB11FIP3, CAMK2A, BLTP2, SIPA1L3, BTNL3, PCSK1N, REEP2, DHRS12, CDC42EP4, PPP1R17, PPCDC, CTSE, SOD1, BAD, AAMP, EPHB4, RPS14P3,
CLIC3, PMS2P5, TYRO3, NR2E1, RPL26L1, UBE2M, LYRM9, PRR34, GPA33, TRMO, RPS6, CREM, VILL, CARHSP1, PLIN1, MOSPD3, NTSR2, CSF1R, LEP, COMMD4, CDX1, GATD3, DOLPP1, ADGRE3, WNT8B,
ARF5, MED9, MRPL58, CHMP4A, HIRA, GFUS, GNAO1, THOP1, SURF1, C2orf72, FAM53B, SIGLEC5, GREB1L, SLC5A2, CDT1, PITX3, POP7, CAMKMT, GID8, LINC01260, GPR52, PRMT1, DPF1, KCNJ6, PRKAR1B,
ZNF557, S1PR1, DGAT1, ATP13A2, PPP1R14D, OR1F2P, TUSC2, IRF5, S100G, LRRN3, NKX2-5, ASF1B, GET1, RFC2, NSMF, MRPS12, ZFTRAF1, RABGAP1, RNF208, H1-3, ACP1, HMHB1, ADTRP, PHYHIP, ADORA1,
SCNN1D, PHKG1, CAPN11, IDH3A, FOXL1, YY1, GNG3, HPCAL4, UNC45A, ZBTB48, CD28, BTBD2, BAX, MBOAT7, PPP4C, KAT8, ANKRD26, CHRNB1, FSD1, TNFRSF11A, ZNF669, HOXB13, NR6A1, DGKQ, KDM4B,
MYBPC3, PLGRKT, RAB20, TUBA8, WDR55, DLG4, ZNF16, ZCCHC2, AP4S1, CENPX, REG1B, R3HCC1L, TRAPPC2L, TOM1L2, PMS2P3, EFR3A, ANAPC15, CRLF2, AKIRIN1, AMBRA1, KCNJ16, SLC67A1-AS, SERF2, KIF5C, SPAG11B,
SULT4A1, RHOF, CYRIA, SAMD4B, COMMD9, SYN1, SLC4A4, HTR1D, B4GAT1, RBM47, BRPF1, MMD
